Organism: Homo sapiens
Source: Enrichr library RNAseq Automatic GEO Signatures Human
Set type: genes differentially expressed between conditions of a GEO RNA-seq study

Up-regulated or higher (250):
EIF1AX, SOCS4, ZCCHC10, UHMK1, CERS6, PARD6B, SREK1IP1, ZNF878, METTL5, TXNRD1, ARRDC3, CLPTM1L, ZNF101, SMG5, HSPA8, MBOAT1, H3-3B, SEMA3C, H2AZ2, GPR157, CYP4V2, ITGA6, CD46, RLF, DCBLD2,
UTP23, NSL1, PURB, ZNF714, FZD8, TGFBR1, POP1, AGPAT5, DNAJC3, LRP8, ZNF681, CALU, CADM1, ZNF43, ZNF146, BAALC, ZNF440, TMA7, FUNDC2, ARGFXP1, FIGNL1, PANX1, GUCY1A2, CGAS, EPHA4,
NRP1, ACSL3, C6orf120, INSIG2, KCNK2, RND3, GZF1, NAA30, TFPI, ST13P6, SLC16A6, MAL2, SLC35A5, RDH11, H2AC13, TFRC, XBP1, TVP23B, PGRMC1, BCL2, SLC6A14, ATP1B1, SMARCE1, SOCS6, H1-5,
HS6ST3, ZNF682, POP5, GPX8, ZNF680, TMEM38B, SLC19A2, ST3GAL1, BMPR1A, PRSS23, SPIN4, G3BP2, ENTPD4, MFAP3, DOCK1, IER5L, GMEB1, GGA1, MAPK1IP1L, LPGAT1, LYSMD3, ZBTB11, ZNF718, FAM111B, BRI3BP,
PCDHA6, TM9SF3, ZNF136, VOPP1, ZNF525, POLR3A, UTP3, ITPRID2, H3-7, TMEM184C, THAP5, SLC4A7, ATP6V0B, ZNF451, ADAMTS9, TMEM258, RNF6, SHISA2, BCCIP, TCEANC, CAMK2N1, AHR, AMMECR1, ZNF121, CCNT1,
TWSG1, PCDH9, FAM3C, ENTPD7, CCNY, RCN2, ATP13A3, ZNF644, ITGB1, RBL1, ODC1, THAP12, ZNF367, NETO2, REEP3, TRIM59, ZNF823, RC3H2, SNRPG, ZNF442, NR3C1, GABPB2, ITGAV, SPPL2A, AK4P1,
ZNF443, B3GALNT1, TMEM165, H2AC11, TMTC3, AMIGO2, UFM1, TMX4, ZNF614, SLC39A9, PEG10, ZBTB6, ZNF268, TMEM167A, GOLIM4, H3C1, DIPK2A, ARL6IP1, TXNIP, ZNF724, FBXO45, ELOA, AL513122.2, ZNF441, ERGIC2,
RGS16, TAPT1, FBXL3, ELOVL7, YTHDF3, RASSF8, UPF2, CXXC1, TM7SF3, KITLG, RBM12, RP11-298A10.1, GMCL1, ZNF14, EIF2AK3, CA12, ANO6, GOLT1B, EDEM3, ZHX1, M6PR, SPRING1, CMTM6, NUFIP2, ZNF551,
MGAT2, GCNT1, ZUP1, COMMD6, ZNF701, MFSD1, VMA21, CLDN1, ZNF845, ZNF730, FAM20B, GALNT1, MLEC, NUP58, RNF168, CTD-3105H18.16, PAQR3, ZNF468, KLHL15, DR1, ZBTB21, ZNF700, CACNA1A, RO60, PLCD4,
CYCS, ZNF765, ETNK1, TMTC2, ENDOD1, SLC9A6, TMEM14A, RIOK3, KBTBD8, RNF139, ANKRD9, THAP1, PRNP, SPTY2D1, ZNF92, RBM8A, TMEM263, MGAT4A, PCF11, ZNF180, BMPR1B, ST8SIA4, FKRP, OSTM1, TXNDC5

Down-regulated or lower (250):
MTA3, ATP8A2, NBPF15, RAB13, KIAA1328, RABEP1, SOCS2, THOC5, RNF181, SELENBP1, DPH7, EIF5A, SMIM10L1, SIK1, AC240274.1, B3GALT5, ITPRIPL2, NBPF1, ENTPD5, ZNF593, ETHE1, GMPR2, PABPC1, PPT1, CDK19,
RAB26, KIAA1217, KIAA1191, SCRN2, CERS4, ATP5IF1, MRPL45, SUMF2, NBPF3, BBS2, FECH, KLHDC2, STON1, CDK18, EML3, S100A14, CAMK1D, MT-CO3, SLC25A6, CARS1, EIF5AL1, TCEAL4, HAUS4, NHERF2, TST,
SCRN1, RPL22L1, ACACB, AFAP1L2, NFATC2, SEPTIN8, HMBS, PYROXD2, BCAS1, PEX10, NPEPL1, PRKACA, TCAIM, ATIC, UBE2I, CBR4, SPTSSA, PTPN6, RP4-756H11.5, SUSD3, RPL10, SLC25A10, BAG1, RPL13A, BCAS3,
FLOT2, PTPRU, ZMYM4, ARRB1, DCTPP1, PEX5, RAB3D, PDCD4, GM2A, NCOR2, ETNK2, TMT1A, ANP32B, HARS2, PLAAT3, CDK16, SH3BP5, SLC37A4, FXYD3, TSPAN10, SDHA, CASP3, SNHG32, CIDECP1, PADI2,
NIPSNAP1, CRAT, MTOR, RPL32P29, PTPN3, TAB3, RNF213, HAGHL, LRP1, NEIL2, SSH3, EEF2, SLC50A1, HR, IMPDH2, SAT2, BTG2, ZFP91-CNTF, YPEL5, ATF4, CALML5, EIF5, ZSCAN32, AHCY, LETMD1,
NDRG1, MT-CO1, ZNF251, MYG1, PFKM, TEX14, ATP13A2, ACSS2, CRYL1, POLDIP2, ALDH3B2, SHMT2, QARS, PBXIP1, ITPK1, MRS2, CMBL, ELL3, TMEM256, TCF25, GPD1L, R3HDM2, TRGC1, CISD1, CSNK2A2,
TBCD, SMARCD1, NDUFA8, CLMB, GRHPR, IFRD1, UQCC1, TJP3, MPG, SNX30, SLC25A5, GALE, ZDHHC4, FBXO27, CREG1, TRIM2, ATP6V0A4, RAP2B, FLOT1, UCP2, POC1B, CH507-9B2.3, RABGAP1, SYNE3, GALK1,
PAM16, RFTN1, CGN, GSS, EXOSC1, RBX1, DDIT4, STAG3L4, ITPA, AZI2, ABCA12, SMARCB1, TWF2, CLMN, MAGEF1, SGSM2, KIF3C, VPS26B, ANXA9, SEPHS2, LCMT1, MTLN, ARHGAP1, SRCAP, DELE1,
GSTM3, LINC00680, HLA-E, EIF6, KIAA1549, POLD1, DAP3, DENND10, NOP53, WASHC2C, METAP2, RTCA, MTCO1P12, RBM3, CES2, IFT54, AP1G2, FAM50A, ERMAP, CCNB1IP1, CDC16, LOC102724560, RP11-33B1.1, GOLGA8A, SH3BP5L,
BPHL, GSTK1, PRKCD, ARSD, MGST3, ZFYVE19, TSC22D3, NDRG3, SH3GLB2, PNKD, AHNAK2, ZNF385A, UBXN1, SULT1A1, TTC39A, DHRS1, CCDC170, ARMCX1, PLBD2, NIPSNAP2, PALM, GYG2, FBP1, VTCN1, PDZD11

Set: Generation Sirna-Mediated Eif5A Mcf-7 GSE104604 1
Study: GSE104604
